Organism: Homo sapiens
Source: Harmonizome dataset CM4AI KOLF21J CRISPRi Gene Perturbation Atlas
Set type: gene perturbation
Association: gene-gene perturbation associations by differential expression of gene A following perturbation of gene B
Measurement: gene expression by RNA-seq

Increased expression (252):
CDCP2, AGBL4, ARGFX, FMO1, PLIN1, PROX2, RBM20, ARL5C, CD8B, FAM107A, RNF113B, NIPAL4, CD53, GLIPR1L2, IRGM, FZD1, RERGL, CLCF1, BTN3A3, PLA1A, GJA3, SPINT4, PLA2G2D, KCNK9, CD274,
SCARA5, ARHGAP36, GSTM3, NAPSA, LRRD1, GLYAT, SEMA6B, GPR52, COLEC10, PRICKLE4, ZNF503, TXNDC8, HCRTR1, FABP1, GNLY, EPHX4, TYRP1, ZNF699, ACOT12, CPLX4, TMC2, GCSAM, SPTSSA, NWD2, RNASE6,
SMCO3, GPT, CCDC38, CA11, GDNF, ASB10, RSPO1, GALP, SHCBP1L, MYOM2, GADL1, GMFB, MS4A14, PER2, TMEM184A, SPATA31G1, YIPF7, ROPN1L, AVPR1B, POM121L2, SRGN, OR6F1, OR1C1, ASB9, BDKRB1,
FOXC1, OTOF, HTD2, EPCIP, LRRC8C-DT, SPMIP3, C17orf113, LOC122526780, H2BW2, ATP5MGL, GPRASP3, CCN5, SLURP2, TOP1, GOLM1, OR52E5, PRB4, KLHL33, DTHD1, PCDHA3, LIPJ, ISM2, FAM13B, PDILT, COL19A1,
PIGT, CFAP99, CHRD, TXNRD3, LTF, SAMD11, S100G, AR, SLC9A3, APOBEC1, TLR8, ULBP1, VSX2, SRMS, AMPD1, TRIM29, RETNLB, CYSLTR1, NOX1, SALL2, BPIFB1, GOLGA6D, HOXD1, CDH19, TCP11X2,
CBX2, PCDHGA3, DLL1, HSD17B13, OR56A4, ZNF679, HSPB9, MAGEB17, KRT17, GBA3, HS3ST6, NEK9, TRIM7, KCNK4, CSF2RA, RGS13, FOXE3, TEKT5, CHSY1, NKX6-1, SPTA1, C11orf42, KCNA5, GAS2L2, CNR2,
LMX1A, CNGB1, NPY2R, SLC17A2, ZNF831, MOBP, PSG8, SCN1A, PCDHA10, TEX12, FAM135B, UBTF, CHRNA1, SPEF1, SYNGR4, IP6K3, OTOP2, NT5C1B, TAGAP, OR52N2, ECM1, SSX3, DBH, VTCN1, XCR1,
IFNK, JMY, MMP1, LRRC74A, ANKRD2, CLCA4, MAPK8IP2, TICAM1, IL37, SCN3A, OR6B1, IRX1, TBC1D21, TBC1D28, OR1G1, CACNA2D4, APOH, DCAF17, DCAF10, IL33, NUTM2B, PAGE2B, ABCA4, NMUR2, FH,
ASB12, PGBD4, CDH2, FGF8, CYP2E1, KCNS1, TMC3, TMC8, SLC6A1, IL10RB, PJA2, MAP2K3, PIGU, ZNF383, MPZL1, CCDC169, ZNF280C, SFMBT1, SBNO1, LMF1, DTNB, SF3A1, ZNF737, SEPTIN5, PDE4DIP,
MTRR, SNX10, TOMM7, LZTS2, AAK1, SLC5A3, FTSJ1, ABCB8, MAP1B, DIAPH1, SLC26A2, SHISA5, LIPT2, WDR73, FLVCR1, MON1A, ARHGAP18, NAA80, TFDP1, HAGHL, TMEM245, TRAFD1, PSTK, DPYSL2, MRPL2,
CNOT2, RFT1

Decreased expression (116):
- SYT6 (synaptotagmin 6)
- BATF3 (basic leucine zipper ATF-like transcription factor 3)
- ARHGEF33 (Rho guanine nucleotide exchange factor 33)
- HTATSF1 (HIV-1 Tat specific factor 1)
- OPRD1 (opioid receptor delta 1)
- GFOD1 (Gfo/Idh/MocA-like oxidoreductase domain containing 1)
- DUSP18 (dual specificity phosphatase 18)
- ZNF765 (zinc finger protein 765)
- DGKZ (diacylglycerol kinase zeta)
- SDC1 (syndecan 1)
- MAP3K5 (mitogen-activated protein kinase kinase kinase 5)
- ADAMTS16 (ADAM metallopeptidase with thrombospondin type 1 motif 16)
- SLC35G2 (solute carrier family 35 member G2)
- TP53RK (TP53 regulating kinase)
- CEP162 (centrosomal protein 162)
- GPX4 (glutathione peroxidase 4)
- STAC3 (SH3 and cysteine rich domain 3)
- CDKL4 (cyclin dependent kinase like 4)
- THOC6 (THO complex subunit 6)
- ZAN (zonadhesin)
- OAS3 (2'-5'-oligoadenylate synthetase 3)
- ZNF174 (zinc finger protein 174)
- CLIC5 (CLIC family member 5)
- NID2 (nidogen 2)
- CARHSP1 (calcium regulated heat stable protein 1)
- INSR (insulin receptor)
- TSPYL2 (TSPY like 2)
- LSM4 (LSM4 homolog, U6 small nuclear RNA and mRNA degradation associated)
- RHBDD2 (rhomboid domain containing 2)
- KCNA7 (potassium voltage-gated channel subfamily A member 7)
- WDR54 (WD repeat domain 54)
- DPPA3 (developmental pluripotency associated 3)
- GPANK1 (G-patch domain and ankyrin repeats 1)
- PLEKHM1 (pleckstrin homology and RUN domain containing M1)
- GALR3 (galanin receptor 3)
- ETV2 (ETS variant transcription factor 2)
- EPHA3 (EPH receptor A3)
- TLDC2 (TBC/LysM-associated domain containing 2)
- ALKAL1 (ALK and LTK ligand 1)
- SLC46A2 (solute carrier family 46 member 2)
- CBLIF (cobalamin binding intrinsic factor)
- BTG4 (BTG anti-proliferation factor 4)
- SYT5 (synaptotagmin 5)
- RAB36 (RAB36, member RAS oncogene family)
- ATP6V1G2 (ATPase H+ transporting V1 subunit G2)
- MYH7B (myosin heavy chain 7B)
- LOC114841035 (uncharacterized LOC114841035)
- NXPE1 (neurexophilin and PC-esterase domain family member 1)
- CAPN14 (calpain 14)
- WEE2 (WEE2 oocyte meiosis inhibiting kinase)
- ZNF492 (zinc finger protein 492)
- KLK11 (kallikrein related peptidase 11)
- C11orf16 (chromosome 11 open reading frame 16)
- EIF3CL (eukaryotic translation initiation factor 3 subunit C like)
- TGM2 (transglutaminase 2)
- DRD3 (dopamine receptor D3)
- CDC20B (cell division cycle 20B)
- SDSL (serine dehydratase like)
- NUTM1 (NUT midline carcinoma family member 1)
- GPRC5A (G protein-coupled receptor class C group 5 member A)
- DCAF12L2 (DDB1 and CUL4 associated factor 12 like 2)
- ACSM1 (acyl-CoA synthetase medium chain family member 1)
- RUFY4 (RUN and FYVE domain containing 4)
- ALDH3B1 (aldehyde dehydrogenase 3 family member B1)
- TMEM150B (transmembrane protein 150B)
- RTN4RL1 (reticulon 4 receptor like 1)
- LOXL4 (lysyl oxidase like 4)
- AOC2 (amine oxidase copper containing 2)
- GALNT16 (polypeptide N-acetylgalactosaminyltransferase 16)
- MYBL2 (MYB proto-oncogene like 2)
- FAM219A (family with sequence similarity 219 member A)
- REXO2 (RNA exonuclease 2)
- FAM111B (FAM111 trypsin like peptidase B)
- EIF4A2 (eukaryotic translation initiation factor 4A2)
- RUNDC1 (RUN domain containing 1)
- GNMT (glycine N-methyltransferase)
- ZNF841 (zinc finger protein 841)
- FOXK1 (forkhead box K1)
- TERF2IP (TERF2 interacting protein)
- TNRC18 (trinucleotide repeat containing 18)
- NPDC1 (neural proliferation, differentiation and control 1)
- KRT18 (keratin 18)
- MICU2 (mitochondrial calcium uptake 2)
- KDELR1 (KDEL endoplasmic reticulum protein retention receptor 1)
- CCDC191 (coiled-coil domain containing 191)
- PARP11 (poly(ADP-ribose) polymerase family member 11)
- LGALS9 (galectin 9)
- CALY (calcyon neuron specific vesicular protein)
- MAP6 (microtubule associated protein 6)
- CHADL (chondroadherin like)
- PCBD1 (pterin-4 alpha-carbinolamine dehydratase 1)
- RAB11B (RAB11B, member RAS oncogene family)
- MYL12B (myosin light chain 12B)
- GUSB (glucuronidase beta)
- TMEM220 (transmembrane protein 220)
- SLC28A1 (solute carrier family 28 member 1)
- B3GAT2 (beta-1,3-glucuronyltransferase 2)
- WRN (WRN RecQ like helicase)
- GALNT3 (polypeptide N-acetylgalactosaminyltransferase 3)
- SERF2 (small EDRK-rich factor 2)
- TIRAP (TIR domain containing adaptor protein)
- TSC2 (TSC complex subunit 2)
- ABTB3 (ankyrin repeat and BTB domain containing 3)
- ZNF658 (zinc finger protein 658)
- DTX4 (deltex E3 ubiquitin ligase 4)
- AP4S1 (adaptor related protein complex 4 subunit sigma 1)
- NENF (neudesin neurotrophic factor)
- LRRC57 (leucine rich repeat containing 57)
- GPR3 (G protein-coupled receptor 3)
- MSH3 (mutS homolog 3)
- DCAF13 (DDB1 and CUL4 associated factor 13)
- TMEM182 (transmembrane protein 182)
- TACR3 (tachykinin receptor 3)
- GNL2 (G protein nucleolar 2)
- FAM194C (family with sequence similarity 194 member C)
- MRC2 (mannose receptor C-type 2)

Set: HGH1
HGH1 cochaperone (NCBI Entrez Gene Database, 51236)
